Gene set: LJP005 SKBR3 3H-GDC-0980-1.11
Species: Homo sapiens
Database: Enrichr library LINCS L1000 Chem Pert
Set type: genes differentially expressed after treatment with a drug or compound
Resource: https://clue.io/

Up-regulated or higher (45):
ATXN1, BASP1, BCHE, BCL6, BHLHE40, CES1, CLU, COL10A1, DEPP1, EFNA1, ENC1, GAGE3, GARRE1, GRB7, HAL, HOXB2, ID4, IGFBP2, KRT18, KRT19, LCN2, MAGEA3, MAGEA6, MAGED1, MAOB,
MBNL2, MSLN, NMI, NREP, PDGFC, PLCB1, PRAME, SCGB2A2, SNX10, SOX17, SPP1, SRD5A1, SRGN, TPD52L1, TRPM4, VGLL1, VTCN1, WASHC4, WIF1, ZFPM2

Down-regulated or lower (29):
DEGS1, DUSP5, FOLR1, JADE2, FCER1A, GNAS, HPGD, EMP1, CCND1, THBD, STUB1, AMD1, SERPINB5, CCNE2, RBM34, COL1A1, TPM4, TGFBI, S100A2, RSL1D1, AREG, SOWAHC, TUBA4A, SNAP25, CDC25A,
RGCC, DDX21, ARMCX1, ACTB
